ZNF221
Homo sapiens, CM4AI KOLF21J CRISPRi Gene Perturbation Atlas, Harmonizome

Up-regulated genes (235):
GRM6, MDFIC2, CNDP2, NFIX, LRTM3, STX12, KLHL6, CFAP47, NXN, AMPD1, HAL, PSORS1C1, TCF21, FGL2, ITGB3, LRIT3, TMEM95, NLRP9, ANKRD53, LRRC25, TMEM151A, ATG9B, A3GALT2, IL6, PAX3,
CCDC38, TPX2, IRF5, DMRTC1B, LYZL6, ABCC9, CDCP2, RXRG, BHMT2, TSGA10IP, PCP2, GLUD2, IGLON5, GNA15, FOXG1, IDI2, FUT3, NGFR, LRRC3C, TCAF2, RGS4, WDR93, SOAT2, LIX1, TMEM176A,
H2BC3, CYSRT1, MAGED4B, CDH17, MCHR2, FGF7, LOXL4, LRRC72, CCL25, RAD21L1, OR2A14, PDE7B, DIO2, KCNRG, MCTP1, RAB11FIP2, FOXD1, OR5P3, RBBP8NL, ELAVL4, GJB3, HOGA1, NLRP6, PRSS22, UPB1,
ARL14EPL, NKPD1, LRRC46, PTBP3, SOWAHD, IL16, PHOSPHO1, C16orf54, IL5, PTGS1, CSF3R, ADGRF4, NHERF4, SLC10A5, LONRF3, TMEM88, SOX10, C21orf140, DDTL, KCNK9, FNDC9, DMTN, HS3ST6, SPEGNB, CACTIN,
GSTA1, AGBL4, GALNT15, ANKRD34A, IL18R1, SCO1, CBY2, SLFN12L, WFDC13, TBX21, TEKTIP1, C11orf91, BUB1B, C17orf78, TBC1D10C, KLHL41, TUG1, MUC17, IRAG2, CDH15, CLDN14, NINJ1, POC1B-DUSP6, APLNR, PGC,
CIMIP2C, GBP4, TBX15, XAF1, OXGR1, CORO6, COPZ2, VTCN1, MAGEB17, PCDHB11, NMNAT2, PDK4, DSG3, PIP, PRM1, CFAP45, SLC39A12, PRR36, CLEC7A, CCNQ, CYP2D6, TMPRSS11A, CLDN9, GJC2, ADAD2,
SUSD3, APOL1, DYNLRB2, ANGPTL6, EGLN3, H2BC11, GDNF, AKAP3, MT1M, TRPC5OS, OR52N2, H4C12, C3orf22, GCC1, NWD1, IMPG1, DIAPH3, MTA1, LRRC34, ZNF471, POLR2A, ZNF483, CYBB, KCNA1, UTS2B,
MROH5, ADGB, KRT15, OCSTAMP, ITK, HCFC1, CAMK2B, TREX2, SPINT4, CHIT1, MMRN1, TNFSF10, ZNF683, PRR15L, PGBDF, TNFRSF9, FAM240A, ZMYND12, ACOT4, PATE2, MS4A7, UBR1, EGFLAM, NUTM2A, PBOV1,
KIAA0232, LRRN4CL, SPHK1, NOX1, FGD2, DNAAF6, NKX2-6, KCNK3, MCCC1, ST6GALNAC6, MMD2, GSTM5, SLX1A, SLC5A7, HRH4, OR5V1, PRH2, NAGA, MORN5, MAP3K9, ZBTB17, DPF3, RTP3, ZMYND15, IFITM5,
AMN, PHF24, RNF17, LIPN, OR1R1, PNLIPRP1, TGFBR2, PGR, ST6GALNAC1, IQGAP3
